Transcriptomic Analysis Hotair-Regulated Genes GSE98091 1
Homo sapiens, Enrichr library RNAseq Automatic GEO Signatures Human

Study: GSE98091
Set type: genes differentially expressed between conditions of a GEO RNA-seq study

Up-regulated or higher (250):
ABCC3, AC090094.1, AC243687.1, ACKR3, ACO1, ACSS2, ACTR3C, ADCK1, ADI1, AGFG2, AGPAT1, AIF1L, AKR1C1, AKR1C3, ALAD, ANKZF1, ANXA4, APOLD1, ARK2C, ARL6IP4, ARNT2, ARPIN, ARPIN-AP3S2, ATP6V1H, B4GAT1,
B9D1, BBOF1, BCAN, BHLHE40, BHLHE41, BLCAP, BOD1, BRPF3, BTN3A3, BZW1P2, C1RL, C6orf89, CBX5, CBY1, CCDC200, CCL5, CDKN1A, CEACAM16, CMB9-22P13.1, COMMD3-BMI1, COPS7A, CPT2, CSAD, CTAGE4, CTC-295J13.3,
CUEDC2, DAP, DCP1B, DHRS4, DIRAS1, DNAL4, DUSP6, DYNLT2B, EDNRB, EID1, EID2, EIF4EBP2, ELOA2, ELP5, EMP3, EPB41L3, ERMAP, ETFB, EXOC6B, FAHD1, FAM120A, FAM43A, FAM86C1P, FOS, FOSB,
GALE, GBA1LP, GCOM1, GFM2, GLP2R, GM2A, GNRHR2P1, H2AC11, H2BC21, HEG1, HIF1A, HIPK2, HK2, HMGCL, HOMEZ, ICA1, IER5, IFT43, IFT54, IGFBP3, IGFL1P1, IK, IL4R, IQSEC2, ITGB1P1,
ITGB3, ITPRIPL2, KCTD11, KDM4D, KRCC1, LACTB2, LAMTOR1, LBHD1, LMLN, LOX, LRRC20, LRRC59, LUC7L2, LYRM9, MAGEF1, MAP2K1, MAP3K8, MAP7, MARS2, MCFD2, METAP1D, MICA, MICOS10, MORN4, MPV17,
MR1, MRPS18B, MRPS27, MSRB2, MT1F, MTMR1, MXD1, MYZAP, MZT1, NCOA5, NDUFA7, NEIL2, NEK8, NFU1, NHERF2, NIPA1, NIPSNAP1, NKAP, NMRK1, NPY4R, NRSN1, OGDHL, P2RX6, PAGR1, PAK2,
PCYOX1L, PEX5, PLAAT4, PLGRKT, PLPP6, POFUT1, POLR3GL, PRR5L, PRRT1, PSCA, PSMB9, PTGFRN, PTGS1, PURA, PYM1, PYROXD2, PZP2P, R3HDM1, R3HDM2, RAB13, RAB4B, RAB7A, RASSF4, RASSF5, RCAN1,
RIMKLA, RNF5, RUSF1, RUVBL1, S100A10, SALL4, SCAMP5, SEC14L4, SEC23B, SHFL, SLC1A1, SLC2A11, SLC9A8, SLCO2A1, SLFN5, SMIM10L1, SMIM14, SNRNP35, SPA17, SPINK4, SPRY2, SPRY4, ST3GAL3, STAT5A, STAT5B,
STEAP4, STN1, STYXL1, TAF15, TBC1D5, TCEAL4, TGFBI, TGM2, THRA, THSD4, TK2, TLE6, TLN2, TM7SF3, TMBIM4, TMEM187, TMEM198B, TMEM200B, TNS4, TOP6BL, TP53, TP53INP2, TRAK2, TRIM66, TSPYL4,
TTC12, UBE3B, UBXN1, USP22, UTP14A, VPS16, VPS35L, VPS39, WAS, WASH5P, WASH7P, WBP1L, WDR45B, WDR82, WIPI1, XBP1, XPNPEP1, YJEFN3, ZBED10P, ZDHHC4, ZDHHC5, ZNF133, ZNF76, ZNRF2, ZSWIM5

Down-regulated or lower (250):
ADAMTS5, ADORA2A, ALKBH2, ALPK3, AMN, AMOTL1, ANKRD18A, ANKRD18B, ANKRD36C, AOC2, AP2B1, ART5, ASPDH, ATG9B, ATP9A, B4GALT1, BCAS4, BLOC1S3, C1orf198, C22orf23, C9orf78, CA12, CABYR, CALML4, CAMK1D,
CAMLG, CASP7, CAV2, CD164, CDC42EP3, CDK14, CDK6, CDS2, CFAP161, CHAF1B, CHST14, CLCN4, COL11A2, COL20A1, COL4A1, COL9A2, CPLX2, CRABP2, CRB2, CRIM1, CRYAB, CSNK1G3, CTSB, CTSZ, CYP27A1,
CYP4F23P, DAG1, DAXX, DCAF7, DDN, DENR, DLX3, DNAJC2, DYNLL2, EDC3, EDN1, EDNRA, EIF4A1, ELOVL1, ENSA, EPDR1, ERO1A, EXTL3, FAM171A1, FAM32A, FGFR2, FLNC, FOXM1, FOXO4, FTL,
G3BP2, GALNT2, GANAB, GAS7, GCSAM, GID8, GINS2, GLTP, GNB3, GPR173, GRK5, GTF3A, HEY1, HHLA2, HMGB1P1, IAH1, ICMT, ID2, IGFBP4, IGFN1, IL11, IL12RB2, ILRUN, INHBE, INSL4,
IQCN, JAKMIP3, KANK4, KCNJ14, KCNK12, KCNMB3, KCNQ2, LGALS12, LINC02210, LPCAT1, LRRC75A, LRRFIP1P1, LTBP1, LYPD6, MAMDC2, MATN3, MCF2L, ME1, MED11, MESD, MEST, MMRN2, MORC2, MTDH, MYBL1,
NES, NEXN, NFATC2, NFATC4, NFIB, NOP56, NPR3, NRG2, NRXN3, NTN4, OASL, ORC1, OTOF, OVGP1, OVOS2P, PAFAH1B2, PDGFRL, PDK4, PER3, PERP, PHACTR2, PHGDH, PHLDA1, PLAC8L1, PLCB1,
PLCL2, PM20D2, PODXL, POLR2J4, PPT2-EGFL8, PRDX4, PROCR, PTN, PTPRJ, PTPRQ, PXYLP1, RAC1, RASAL1, RASSF2, RBM20, RETREG1, RIMS4, RIPK2, RIT1, RNF145, RNF8, RP11-147I3.1, RP11-302B13.5, RP11-361M10.3, RP11-392E22.9,
RP11-434D2.9, RP11-641D5.1, RP11-687F6.4, RPL7AP34, RPSAP36, RPUSD4, RSBN1L, SCARA3, SELENOP, SEMA5B, SETBP1, SGPL1, SIPA1L1, SLC16A13, SLC22A16, SLC38A3, SLC4A8, SLCO1C1, SLCO3A1, SLX1B, SMG1P2, SMG1P7, SNAI2, SNCG, SNRNP48,
SOBP, SORBS2, SP4, SPECC1L-ADORA2A, SPOCK2, SPTB, SRGAP2B, SRGAP2C, SYCP2, TAF9, TATDN2, TBC1D9, TCF4, TERT, TEX19, THBS1, TIMP3, TLR6, TM4SF1, TMEM164, TMEM216, TMEM33, TMEM81, TMT1B, TNFRSF13B,
TNNC1, TNXB, TOMM22, TOP1MT, TPM4, TRIM54, TSC22D1, TUB, TUBA1A, TXLNA, UBE3A, USH1C, VOPP1, WBP4, WNT5B, YEATS4, ZBTB10, ZCCHC2, ZDHHC11B, ZDHHC16, ZHX2, ZNF317, ZNF695, ZNG1C, ZSCAN29
